Set: oxetacaine-1484
Species: Homo sapiens
Database: Harmonizome dataset CMAP Signatures of Differentially Expressed Genes for Small Molecules
Set type: small molecule perturbation
Association: gene-small molecule associations by differential expression of gene following small molecule perturbation
Measurement: gene expression by microarray

Increased expression (99):
- ABCB9 (ATP binding cassette subfamily B member 9)
- APOL2 (apolipoprotein L2)
- ASPH (aspartate beta-hydroxylase)
- BAAT (bile acid-CoA:amino acid N-acyltransferase)
- BAIAP3 (BAI1 associated protein 3)
- BFSP2 (beaded filament structural protein 2)
- CACNB1 (calcium voltage-gated channel auxiliary subunit beta 1)
- CCDC28B (coiled-coil domain containing 28B)
- CCDC68 (coiled-coil domain containing 68)
- CD83 (CD83 molecule)
- CDC42BPA (CDC42 binding protein kinase alpha)
- CEBPD (CCAAT enhancer binding protein delta)
- CEMIP (cell migration inducing hyaluronidase 1)
- CEP112 (centrosomal protein 112)
- CERS4 (ceramide synthase 4)
- CHAC1 (ChaC glutathione specific gamma-glutamylcyclotransferase 1)
- CIB2 (calcium and integrin binding family member 2)
- CLCF1 (cardiotrophin like cytokine factor 1)
- CNR2 (cannabinoid receptor 2)
- CYP2W1 (cytochrome P450 family 2 subfamily W member 1)
- DNAL4 (dynein axonemal light chain 4)
- ELN (elastin)
- F3 (coagulation factor III, tissue factor)
- GPD2 (glycerol-3-phosphate dehydrogenase 2)
- HDAC5 (histone deacetylase 5)
- HMGCS1 (3-hydroxy-3-methylglutaryl-CoA synthase 1)
- HOXD1 (homeobox D1)
- ICAM1 (intercellular adhesion molecule 1)
- ITPR1 (inositol 1,4,5-trisphosphate receptor type 1)
- KAZN (kazrin, periplakin interacting protein)
- KRIT1 (KRIT1 ankyrin repeat containing)
- LOXL2 (lysyl oxidase like 2)
- LRRC23 (leucine rich repeat containing 23)
- LSP1 (lymphocyte specific protein 1)
- MADCAM1 (mucosal vascular addressin cell adhesion molecule 1)
- MAP1A (microtubule associated protein 1A)
- MARK4 (microtubule affinity regulating kinase 4)
- MBNL2 (muscleblind like splicing regulator 2)
- MC2R (melanocortin 2 receptor)
- MID1 (midline 1)
- MOCS1 (molybdenum cofactor synthesis 1)
- MPP3 (MAGUK p55 scaffold protein 3)
- MUC3B (mucin 3B, cell surface associated)
- NAA11 (N-alpha-acetyltransferase 11, NatA catalytic subunit)
- NFKB2 (nuclear factor kappa B subunit 2)
- NIPAL2 (NIPA like domain containing 2)
- NOX5 (NADPH oxidase 5)
- NR6A1 (nuclear receptor subfamily 6 group A member 1)
- NTF3 (neurotrophin 3)
- OSGIN2 (oxidative stress induced growth inhibitor family member 2)
- PAPPA2 (pappalysin 2)
- PDLIM4 (PDZ and LIM domain 4)
- PI15 (peptidase inhibitor 15)
- PLA2G6 (phospholipase A2 group VI)
- PODNL1 (podocan like 1)
- POU5F1B (POU class 5 homeobox 1B)
- PRKACG (protein kinase cAMP-activated catalytic subunit gamma)
- PRPF18 (pre-mRNA processing factor 18)
- RAB6A (RAB6A, member RAS oncogene family)
- RIMS3 (regulating synaptic membrane exocytosis 3)
- RMND5A (required for meiotic nuclear division 5 homolog A)
- RPAIN (RPA interacting protein)
- RPL13P5 (ribosomal protein L13 pseudogene 5)
- RPS14 (ribosomal protein S14)
- RTEL1 (regulator of telomere elongation helicase 1)
- RYR2 (ryanodine receptor 2)
- SCAND2P (SCAN domain containing 2 pseudogene)
- SCAPER (S-phase cyclin A associated protein in the ER)
- SCD5 (stearoyl-CoA desaturase 5)
- SCHIP1 (schwannomin interacting protein 1)
- SETD4 (SET domain containing 4)
- SFI1 (SFI1 centrin binding protein)
- SGCD (sarcoglycan delta)
- SIGLEC7 (sialic acid binding Ig like lectin 7)
- SLC12A8 (solute carrier family 12 member 8)
- SLC9A2 (solute carrier family 9 member A2)
- SMAD3 (SMAD family member 3)
- SMPDL3B (sphingomyelin phosphodiesterase acid like 3B)
- SOX15 (SRY-box transcription factor 15)
- ST3GAL5 (ST3 beta-galactoside alpha-2,3-sialyltransferase 5)
- SYMPK (symplekin scaffold protein)
- TAF13 (TATA-box binding protein associated factor 13)
- TRIM68 (tripartite motif containing 68)
- UBQLN4 (ubiquilin 4)
- UNC93B1 (unc-93B1 regulator of TLR signaling)
- UPK3B (uroplakin 3B)
- USP27X (ubiquitin specific peptidase 27 X-linked)
- VCAN (versican)
- VWA5A (von Willebrand factor A domain containing 5A)
- WIZ (WIZ zinc finger)
- WNT16 (Wnt family member 16)
- WSCD1 (WSC domain sialate O sulfotransferase 1)
- YIF1B (Yip1 interacting factor homolog B, membrane trafficking protein)
- ZBTB33 (zinc finger and BTB domain containing 33)
- ZC2HC1C (zinc finger C2HC-type containing 1C)
- ZCCHC4 (zinc finger CCHC-type containing 4)
- ZFPL1 (zinc finger protein like 1)
- ZNF324 (zinc finger protein 324)
- ZNF37BP (zinc finger protein 37B, pseudogene)

Decreased expression (98):
GLCE PLEKHG6 PAQR6 CLDN15 ZBTB48 NRGN VWA1 SF3A3 CAMTA2 ATP7B RNPEPL1 WFDC2 TRMT2A PIGH GMEB1 PSTPIP2 HOXC13 BCORL1 FGD1 VPS11 KPTN PDGFRL ALOX12P2 MACO1 SLC25A21
WLS SERPINA5 AFF4 ANKZF1 SOX12 IL17RA NR2C2 TRAPPC11 SNUPN ZNF211 ALKBH1 EPN3 PLAC8 MRNIP SGK1 TRPM4 NBEAL2 SOWAHC NDRG4 IL4R PPP1R3C PLCXD1 LYPD3 CLUHP3 TDRD1
BMP4 LRFN3 KRI1 FJX1 CST6 WDR62 SOX3 SLC35C1 DELE1 CEP290 LOC100287590 TOPORS GNG7 MATCAP2 MED22 MAGI1 PLA2G10 TAP1 RWDD3 TMEM53 ERN1 EPHA2 FAM114A2 ACAD10 PACS1
ZC3H3 ITPKB ABCB7 PRKCSH HP1BP3 MYO9A TEAD3 ABTB2 MCMBP CARD8 NDE1 MAP3K3 RANGRF MC1R CEBPA ZBED1 FBXO22 PLD3 CBX4 KATNIP BCL11B CHST7 RNASEL
